Gene list: CRCGN016_MCF10A.TP53.M_24H:G14
Species: Homo sapiens
Database: Harmonizome dataset Carcinogenome Chemical Perturbation Carcinogenicity Signatures
Description: tanespimycin 3.33 um perturbation at 24 h in MCF10A.TP53.M (Carcinogenome)
Set type: small molecule perturbation
Association: gene-small molecule perturbation associations by differential expression of gene following small molecule perturbation
Measurement: gene expression by L1000 assay

Increased expression (1000):
P4HA2, FOXO4, NANOS3, HMOX1, DNAJB2, NUCB2, NUDT9, PIK3R3, SYF2, WIF1, SQSTM1, CIRSR, ST6GALNAC2, CADM1, LRP10, TMEM59, GRN, CNRIP1, DECR1, LPGAT1, TM9SF2, CLN3, HOXA5, NCK2, FAT1,
GCC2, ABHD4, TM9SF3, PTPN6, PDXDC1, BAG6, PKIG, VAV3, GOLGB1, ST13, CALCOCO1, PRCP, CEBPA, MAP7, TMEM50A, UFC1, IGFBP3, MTCH1, TIMP2, GABARAP, HSPA8, ITFG1, IGF2R, YIPF3, ATP6AP1,
RAB17, BAZ2B, UBQLN2, S100A4, ULK1, CDK19, PROS1, CDKN1B, AGBL5, WHRN, ANKMY2, PHIP, SARAF, NUPR1, QPRT, RRAGC, RGL2, CLK3, LMBRD1, PLXNB2, HDAC5, PPP1R13B, ERBB3, ATP9A, KLHDC2,
HSPA1B, CCNB2, EFHC1, KLK1, SMARCC2, ADGRG1, CDIPT, CTSA, SCPEP1, LRRC41, FBLN2, OPTN, PRAF2, UBE2Q1, PDCD4, PDLIM1, HS1BP3, CCDC92, NOTCH1, CASP7, BEST1, GSTZ1, PUM1, DDB2, MYO7A,
PINK1, FBXW4, PPFIBP2, CCDC28A, HERC1, ATG2A, TMUB2, ERCC3, OSBPL2, COPB1, RAP1GAP, NR3C1, TCF15, SAP30L, PRSS23, GSDMB, BNIP3L, MED23, FDXR, TCIRG1, ZC2HC1C, ADI1, TRPV4, GAA, WDTC1,
PHF21A, IST1, BSDC1, CALCOCO2, PIK3C2B, SNX6, ORAI3, TRAK2, DYRK1B, MAP2K5, CNPY4, SLC35E2B, APOL1, HDLBP, MYL6B, ZNF536, ZNF384, HSD17B14, PIWIL1, GABARAPL1, RETREG2, CSNK2B, UBE4B, MSI1, CYTH2,
CDC25B, USP9X, SNAP25, HSPB1, KCNK10, VPS9D1, MNX1, ZNF446, NFKBIL1, ZNF292, SEC24B, UBE2L6, SLC28A2, BCORL1, RPS27L, MXD4, HSFX2, NPHS1, RB1CC1, GBP2, IGF1R, GRHL2, SLC2A10, LITAF, ECH1,
ARID5A, NLRP4, WBP1L, ADGRD2, CUTA, DKK3, CNNM2, ABCA5, AGR2, POF1B, HTR6, ERMAP, SKIC2, STIM1, OS9, ROM1, CTSV, LETMD1, PSG5, GBA1, AFTPH, SNX3, SMPD3, SATB1, EML1,
FAM53C, FUZ, PLXND1, INTS3, VPS35L, CDK18, DENND2D, SPAG7, TFAP2C, GALNS, CUL7, GABARAPL2, RBM22, HBB, YPEL5, DENND2A, COPG1, ARFIP2, AMOT, MMAB, FIG4, SPATA31C1, STXBP2, MINPP1, INSL5,
MAP3K12, ARAP1, INPPL1, DOCK1, PTOV1, ASPM, UBE2C, BMX, ARID4B, IGFALS, BLVRA, ERO1B, PLCD1, SPSB3, MFGE8, CEP162, NCALD, GATA3, ZSWIM8, NCSTN, PDE6G, CYB5R3, FAM13B, VPS39, NBR1,
UNC50, GPC1, FXR1, CEL, EXOC3, NADSYN1, PSG2, EGF, TRANK1, USP47, NUMA1, TMEM94, NSG2, BDKRB2, RNF103, TERF2IP, VAT1, PNPLA2, KCNK1, NGF, SLC5A3, ELF5, UPK3B, PBXIP1, SOX30,
GNL1, FAM110D, SRP14, HMX1, ZMIZ1, VPS11, LAPTM4A, DAZAP2, IP6K1, ARHGAP17, WNT6, ERBB2, ENTPD2, SEMA5A, ATP6V1E1, LMF2, SLC9A2, PDK2, ITM2C, ITM2B, RALGDS, OSER1, PXDC1, SERINC1, RABEP2,
IBSP, CYP39A1, ACTL8, TSC2, HBA1, SIRT2, GRIA1, TRIM62, FUT5, POLH, DAPK2, CLTC, CALHM2, SYNRG, CNPY3, ITGAV, OSBPL9, RNLS, ZNF638, APOL2, TRIP12, CREBBP, CYB5R2, PACS1, GPR143,
PHF1, PLEKHM2, CNNM4, SLC38A2, MMP3, OVOL2, MINDY1, CERS4, ELSPBP1, PHF3, DNASE2, DHX40, HEXA, STAU1, P2RX3, SNW1, PPME1, SHCBP1L, PARP6, ATP6V0D1, PTEN, CCNG1, NDC80, DAB2, LMBR1L,
CD22, EDDM3A, ELAVL3, DNAJC4, LAMP2, ZNRF2, APLP1, TRIM11, LRRC1, ZNF219, PLA2G4C, ADAM7, PCM1, PSG4, EPPIN, CAMLG, DNAJB1, LLGL2, TDRD1, HEXB, DNAJB4, SLC22A1, SF3B2, ANKZF1, PLA1A,
TCF25, BCO1, MROH9, ATP6V1H, CDKN2B, POU3F4, MAGEB3, DST, PLEKHS1, DNAJA1, PCBP2, CRISP1, MEGF8, ATG13, ING4, APOL3, MOGAT3, PGK2, RHBDF1, IQSEC2, EIF3H, NDRG1, TSPYL2, GRAMD1C, KDM5A,
TP73, ANGPTL2, APBB1, INSR, STAG3, ARMCX5-GPRASP2, DOP1A, CLDN8, SLC18A3, UBXN1, PIGQ, UBXN7, SERINC3, PSMD4, PPIL6, ADAR, MBTPS1, FBRS, OSR2, CLDN14, PERP, TULP1, PCDHA10, SAP130, MADD,
MLLT3, LARP6, FAM8A1, GNGT1, TMBIM6, EDDM3B, TP53TG5, DDX42, HHLA2, WIPF2, BRD8, TPPP, STX5, HSPA1A, RGPD8, UBA7, SLC49A3, ACAD10, KAZN, GPR25, USP11, TP53AIP1, SETDB1, ACTMAP, MAN2B2,
DDR1, NPTXR, FGF17, F11R, NFE2L1, LRRC19, ZNF165, ZNF345, ATG9A, GABRB3, CRYBB1, MYO6, GPRC5B, UBN1, DRD1, BICDL1, PAMR1, PKD1, SIK2, LAMP1, HSPA6, AQP8, ROCK1, MYH15, SYNPO,
IGBP1, MCCC1, VRK3, PCBP3, HECTD4, PIK3C2A, LDAF1, RANBP17, RNF186, CRYAB, ZNF862, VRTN, EIF3L, PLA2R1, KLK15, SLC1A6, COL9A2, GSE1, HECTD3, STX12, KIAA0232, CLU, ZNF362, ELAPOR1, WDR26,
HSPH1, RAB3GAP1, WDR13, ALX3, TMEM144, GDPD5, MUC13, PI4KB, KEL, ELF4, TP53BP1, ATOSB, ERCC5, CACFD1, MARF1, KIAA0513, SIL1, SLC52A1, DRAM1, STON1-GTF2A1L, ABCB6, HSPA2, UBQLN3, NFASC, TBC1D3G,
LAMTOR3, SLC11A2, LOC128125814, TBC1D15, CORT, MAP1LC3B, THBS3, CLDN9, FABP3, ZKSCAN4, GNB5, TACC2, DCTN2, CYP4F12, KCNJ2, MAP3K11, WASHC5, DCTN1, ACKR3, ADAM2, COL2A1, MFSD6, PPP1R16B, TSGA10, C2CD3,
ITPR2, SYT5, PLPPR4, HAAO, SFXN3, SLC30A3, PNRC1, DNAI1, SSTR5, RGS9BP, NOMO3, IRF6, PTP4A3, MAGEB4, PHF8, ROPN1B, APOBR, SAP25, WEE1, IQCC, HBP1, MBD5, DNAH7, CHST12, DENND4C,
ZNG1A, STX4, HGSNAT, CEMP1, TEAD3, OLFML2A, SPAG8, DNALI1, ZCCHC14, SWAP70, DDX25, HEG1, GPR6, WIPI2, CATSPERH, ZNF155, UCP2, MBNL2, KCNJ3, IFNA2, SRPK3, PRKCSH, MANBA, CRX, BPTF,
QARS1, DYNLRB1, DLX4, TUBAL3, VPS13C, APOD, MMADHC, CHST1, ARHGEF17, CPLX3, ASB8, KRT3, NPC1, S1PR5, HOXA3, KLRC4, PLAAT2, DTX4, ATG2B, PTPRB, NXPE4, LOC122526780, DMRT1, TNKS2, TCTN1,
NEU2, PSG9, NAV2, HOXA6, CAPN5, PTPRF, APH1B, ZNF224, SULT1A2, COQ8B, PBLD, H1-5, DHX38, TNFRSF10C, EXD3, FKBP6, ZBBX, MRTFB, MARK4, AKAP4, SPOCK3, SETD5, CSN1S1, RIPPLY3, CACNG3,
CNGB1, SOD3, PNLIPRP2, DNASE2B, ZFTRAF1, HAND2, ABCA2, AP1G1, PRSS50, SDK2, C1QL1, DAG1, A4GALT, SH3GLB1, DRC3, GJC2, NAGK, PPL, COL21A1, MAPK8IP3, B3GNT3, COL11A2, HUNK, RARG, ZNF133,
CCDC71, SLC67A1, SLC29A3, KIDINS220, CSPG4, RSF1, WSCD1, MTUS1, DNAH9, SEMA3E, ALG12, NCOA2, KRT8, NLRX1, UNC13A, FTH1, ZG16, CRYBA2, AAMDC, STARD3, OPLAH, CFAP45, PLPP1, MMP25, KIF3B,
APPL2, VPS41, KLHL24, RBM6, SCAF11, GDPD3, WIPI1, CBFA2T2, JAG2, HERPUD1, SORCS3, COG4, OFD1, AMN, ACAP1, NOS1AP, MOSPD2, TRAPPC9, ATP6V1B1, TTLL10, BRS3, RETREG3, RSRP1, ZC3H11B, TACR1,
CADM4, HHAT, RPS6KA5, DNASE1, SLIT3, DCAF13, EFEMP2, PPT2, NRDE2, PCDHGB5, PIK3C2G, PGAP3, RFNG, GK2, EVC, DDOST, H2BC12, RAB15, PTPRU, KCNN4, NCAPD2, DNAI4, PTPRK, H2AC7, IFNG,
GPRC5C, CRELD1, MACO1, PTPN7, KDM5B, CHD4, HR, TSG101, NMBR, CEP57, ABHD6, ATP2C2, GNS, GPX5, TAS2R10, N4BP2L1, AP3B2, GNRH1, IFT140, CCPG1, TAAR5, SLC5A12, ZNF646, CREG1, BSN,
OPRD1, DYNC2LI1, ICAM5, COPB2, OGDHL, TCP11, ZNF212, CUL4B, TMEM127, UNC5B, DHRS3, GRIP2, BAZ2A, HSP90AB1, TGFBR3, MAGED2, PIK3C3, PSG7, MORF4L1, INHA, CYP26B1, ZPBP, CDPF1, TTC39A, RUFY1,
SLC2A11, TRIM2, PSG3, CTF1, RAB11FIP3, CXCR6, SLITRK2, UBR2, LRRC49, PCYT1B, TWSG1, CRELD2, GPKOW, B3GALT4, MYLK3, CALU, OR3A3, GRIK4, EPAS1, FABP2, STAT2, ACE, PHKG2, TRPV5, GLP2R,
PI4KA, KLRG1, ZNF688, GATA2, XCR1, SLC17A5, ARID5B, SGSM2, B4GAT1, BMP3, TFAP2A, DENND1B, TUT1, RAB13, B4GALT4, NINL, MOCS1, SLC44A1, OSBP, KLHDC10, TNP1, PPP2R5A, MEGF6, RMC1, MAGEA8,
GUCA2B, MYL6, NOP53, WRNIP1, SECTM1, GTSE1, NPVF, PROZ, DMTF1, FNDC11, ZNF33B, PRKACG, KDM6B, SERGEF, SPIN2A, ETV2, KIFC3, CDKN2C, COL9A1, ACOXL, TIE1, BLOC1S1, PHTF1, ZNF467, GUCA2A,
CCDC181, HCN2, TTLL3, FRMD4A, B3GALT5, PFKFB4, TSPY2, GUCY2C, MGAT4C, SRD5A2, TTC33, CLSTN1, ERBB4, PATJ, CHGA, CCR9, TAF7L, C6orf89, TSKU, ANKS1B, AMHR2, KAT6A, PPP1R11, RAB1B, NPFFR1,
CELSR2, DXO, CDC50B, ZFYVE16, VWA5A, PLEKHG3, TAS2R9, IDUA, SPACA1, KDM2A, KLHL25, RCN1, CDK5R2, HCFC1R1, CCS, ADAM28, PHF10, KATNIP, IL17RA, TSC1, TBX1, NOX1, SNRNP200, SLC26A1, PNISR,
ZNF358, SLC12A7, ERGIC3, EDN2, BIRC7, PIGU, MMRN2, OR10H1, DIPK2B, LPAR4, SMAD6, LMF1, RBM41, DKKL1, CACNB3, ACAN, MANSC1, HNF4G, ACKR4, GCG, FAXDC2, MAP4, PRR13, DOCK3, MAPRE2,
TMEM106C, CDH9, PDZD7, LDHAL6B, CCL15, LZTS3, ABCD1, FAM193A, BUB1B-PAK6, BCAS1, TULP3, MYO1D, TTLL7, DOK4, MFAP3L, PAF1, JHY, GHR, PAK4, COLEC11, EP300, SEC24A, UCP3, IRS4, PCDHGB6,
OBSL1, TRIM8, TBX19, PCDHGA11, TRIM36, GUCY2F, GRB7, ADGRG6, LONP2, SYN3, FOXL1, HTR1E, ATG14, MAG, BTN2A2, UPK1A, MATN2, ECE1, SLC30A10, NR1I3, VPS51, LAMB4, ABCG1, CCNG2, GIGYF2

Decreased expression (1000):
TMEM109, FABP5, MYC, MSN, PCNA, POLE2, RUVBL1, PYGL, CYCS, TSEN2, CDC45, ADRB2, RPIA, PAFAH1B3, PFN1, EBNA1BP2, CD320, PSMG1, CDK4, COTL1, MYBL2, MCM3, NME1, CCDC86, INPP4B,
ABCE1, NOP16, FAM216A, PPARG, MRTO4, MRPL12, POLR1G, C1QBP, PFAS, PDSS1, ELOVL6, MSMO1, NOLC1, EZH2, TRAP1, PUS1, BYSL, SLC35F2, OGFOD1, PUS7, NUP93, DUSP4, PRMT5, NXT1, PCCB,
SRMS, MT1X, TIMM9, WDR12, FXN, TIPIN, RXYLT1, GRPEL1, CLPP, MAK16, ENTR1, PPRC1, SIGMAR1, POLE3, MRPL3, GINS2, RRS1, BCS1L, FOSL1, NPM3, LSM7, PGAM4, PYCR1, GART, ZNF274,
IPO4, RPP40, ACOT9, DPH2, RABEPK, DDIT4, PWP2, EXOSC5, TIMM23, PSME3, ICAM3, EEF1E1, NDUFAF1, GNL3, PRMT3, PRPF4, IER3, DCTD, MCM10, CDCA4, DKC1, UCHL5, PAK1IP1, G3BP1, NAT10,
WDR43, ACOD1, TFB2M, NHP2, SLC25A32, SDHAF3, RIOX2, RRP9, CBR1, TUBA4A, AARSD1, DAZAP1, CISD1, DUSP6, PRMT1, HMG20B, ENOPH1, HEATR3, LOC128966622, CENPX, WDR77, TFB1M, URB2, POLR2K, LSM6,
DNM1, CTPS1, WDR3, NCLN, HSD17B10, IL4R, CCND3, NT5DC2, BRIX1, RFC2, POLR3K, TIPARP, GTPBP3, MCM6, EIF2B3, TRMT61B, NLE1, SPPL2A, UBIAD1, FTSJ1, DCTPP1, KRT14, AIMP2, COASY, ATP5MC1,
NOC3L, METTL1, DCK, RRP1B, MYCBP, LBHD1, MRPL16, TIMM13, RMI1, OXLD1, NDUFB6, PREB, IFRD2, TMEM147, GCSH, POP5, DPM2, SRRD, NOP56, GFOD1, ELAC2, CDC6, ZFP36, MRPL58, RWDD2B,
HEMK2, CUTC, PYCR3, NAMPT, PARP1, COG2, NIP7, WDR74, JPT1, RSU1, SNRPD2, PUM3, NPR2, MTHFD1, ETV4, UBE2G2, TTC4, POLR2I, EREG, MIS18A, CFAP298, MRPS7, GTF2A2, BOP1, FASTKD3,
VRK1, MRPS2, MCM5, MRPS16, TMEM126B, PAICS, IARS1, SLC5A6, MAPKAPK3, ITGA6, TIMM8B, SH3D19, MRPL42, RPA3, MCUR1, DBF4, HNRNPAB, TIMM44, TWNK, EEF2KMT, PARP2, MECR, DNMT1, HMGCS1, LRFN4,
POP7, PDCD11, MRPL4, HAUS7, NFIL3, DSN1, NDUFAF4, NLRP2B, CENPU, ADISSP, COA4, LCMT2, DNTTIP2, FPGS, SUV39H1, TUBG1, DTL, ASB13, EIF4E, SNRNP25, SDHB, TEFM, LSM4, ANP32E, IMPDH1,
APOO, SNRPG, QTRT2, GADD45GIP1, PNO1, RIOX1, RNPS1, NOL11, AUNIP, CYREN, SPRY4, GLRX2, NDC1, FEN1, POLG2, ITGAE, MRPL35, CIAPIN1, TMX1, DUS1L, KLF2, CKLF-CMTM1, SELENOT, UQCR10, TMEM267,
NUP85, MCUB, TXNDC9, UBE2N, ABCF2, CSTA, SETMAR, CLN6, MTPAP, GEMIN2, PALS2, MRPL39, FJX1, HMOX2, PYDC1, PCDHB11, CRLF3, PAM16, CDC20, RSAD1, ARHGDIB, MRPL15, FARSA, AGMAT, GEMIN4,
MTFR1, CEBPD, ETV1, NELFCD, ADSL, LIPG, ANXA7, RRP15, PALB2, POLA2, RFC3, AURKB, ADO, PMS1, HDHD5, PDCD5, GINS1, DNAJC9, YRDC, SMYD5, ERCC2, SLC25A11, TK1, CETN3, ZNF593,
UPP1, PGRMC1, ZBTB24, PRPF38B, PORCN, SQOR, LYRM4, NAA15, AK4, SEH1L, MAPKAPK5, FAAP100, NOL8, PLGRKT, TRIM27, TMX2, LBR, RPS5, MRPL34, GLRX, ATP5F1D, GRWD1, PSMB3, ASNS, CORO1A,
GMPPB, POLR2D, LRRC20, HLA-DRB4, NIT2, REXO2, SERPINB1, DTYMK, MRPL17, DUS4L, TRIP13, NUP62, SLIRP, EIF2S1, SPOUT1, NOP2, DIMT1, COMMD10, PPY, NTAQ1, SRSF3, TSR1, ZBTB35, RUVBL2, ANXA3,
S100A8, ISOC1, STK25, FAN1, COLGALT1, SURF2, WDR18, OIP5, KRT6B, PFDN2, NAV3, PSMA3, TCFL5, CYTH1, SLC2A6, TTC27, TMEM33, GINS4, MAP3K14, COA7, NUP205, PPP1R14B, UBA3, NFKBIA, ATAD3A,
UTP6, MRPS17, LYRM1, NAA35, GET3, PA2G4, AK8, CASP3, MAT2A, PDF, SRPRB, DBR1, AK6, SYPL1, ERH, SS18L2, GTF2E1, CEP170, AK2, DHODH, POLDIP2, EXOSC2, SLC25A13, BCL7B, RFC4,
UMPS, TOMM40, SRSF2, UCK2, INTS12, TRIB3, GPN3, PNPO, SSR3, DNPH1, TLR2, TIMM8A, CILP, UBA5, PHB1, RNF126, TRA2B, CASP8, DDX10, RPL35, IMP4, GTF2H4, LOC124907782, PAXIP1, MAPKAP1,
BZW2, SUMF2, THUMPD2, ENDOG, TTLL12, KIFBP, SNRPB, MRPS10, FKBP14, LYZ, CHST10, EMG1, PRR7, GCDH, PTPN12, MCM7, BZW1, SNRNP40, EXOSC8, ALG6, DCAF17, FKBP3, MRPS35, VCAN, TNFRSF12A,
NDUFA7, UNG, OXSM, ITGB5, MSTO1, DSCC1, LAMTOR2, COQ2, CLPX, TICAM1, TRIM32, DLAT, MCM4, ARMCX5, ANXA2, RPRD1A, HEATR1, RAP1GDS1, MCL1, POGK, MAD2L1, DONSON, WDR4, DDX39A, ETS1,
SDAD1, NEK4, TOMM6, NOC2L, POT1, NAE1, MRPL46, GMFB, CCT6A, ACTL6A, FKBP1A, POLR3G, GSPT1, MDN1, PSMD5, BCAP29, BACE2, NUFIP1, GUF1, SSBP1, TIMM17A, OXCT1, PHC2, OAT, RCL1,
IRAK1, POGLUT1, HSPBAP1, DDX56, KYAT1, SLC39A4, DMAC2, VASP, SRSF7, GRSF1, POMK, HSPBP1, HMGA2, LDLR, CAAP1, ARF6, ZWINT, AKAP12, TM4SF1, HMGN4, LRRC59, RNASEH2A, U2SURP, TBCCD1, POLR1F,
ISG20L2, ACP6, TEX10, NELFB, SNRPF, EMP1, HSD17B11, NQO2, SPRR1B, CSTF3, TCEA2, TEAD4, UQCR11, NME6, GRB10, COQ3, ARHGDIA, RPUSD2, ALDH1A3, TMEM185B, MPHOSPH6, MRPS31, ACY1, XPO4, POLR3E,
TARBP1, RRP7A, ZNF783, UBE2NL, YARS1, ASL, SLC27A5, DHRS11, TRAPPC4, HGH1, TDP1, SMARCA4, STOML2, POLR2H, BICD2, NEDD8, PMPCA, NUBPL, LRP8, APRT, SMYD2, ANAPC1, ACLY, TARS1, GYS1,
GTPBP4, ATG3, PRPF19, FCN1, PLEKHJ1, GPS1, POLA1, NSMCE4A, NDUFAF3, KRT6A, LINC02762, DENR, NARS2, ZNF587B, IGFLR1, PSMC3IP, GFUS, BLMH, TMEM160, LPL, SCARB1, SCML2, KANSL2, ELAVL1, MTERF3,
ACYP1, FXYD5, TNFAIP8, GMDS, MCMBP, EMC6, TTI1, EML4, MRS2, SINHCAF, WSB2, RBFA, POLR2E, SPCS3, MTRR, TAF4B, MRM2, POLR3B, VBP1, COL4A1, USP39, EIF4EBP1, FBL, FLVCR2, BHLHE40,
PPIF, DCBLD2, SLC25A10, POLD1, POLR1E, FGFBP1, PCYT2, TIAM1, CDC73, OSMR, EHD4, METTL2A, NCBP2, CTNNB1, CACTIN, LIPT1, TACC3, USP1, HDAC2, CEP83, ANAPC10, AGPAT5, HACD1, MCAT, NOAZFP,
CHMP4B, COG5, MRM3, EGR1, UTP20, SMTN, AP2S1, GPD1L, UBE2V2, VARS1, NOP10, ATP6V0B, HSPA14, IER2, FKBP1C, URB1, LYPLA1, GOT2, TOE1, TMEM14B, SNX11, LSM2, IFITM3, STAC, CSE1L,
PTCD3, TSC22D3, ACTN1, MED22, CHEK1, EDEM3, CSTF2T, COQ4, MFSD12, EIF5, WDCP, AARS1, COA3, CYTL1, TAF1A, SYNCRIP, UAP1, GALP, POLRMT, DNAAF2, DUT, SUPT16H, PES1, NOC4L, DNA2,
ERAL1, GAR1, JMJD4, PAGR1, GFPT2, THOC7, CCDC59, SUB1, CYP27B1, DGUOK, SACS, SLC35H1, KCTD5, FLAD1, GYG1, MTHFD2L, SLC43A1, ISCA1, ALDH1B1, METTL8, SRGN, HIGD1A, TAF9, GCFC2, CSTF1,
PRDX1, LIAS, TCERG1, CNIH1, ERCC6L, PLSCR1, ALG3, WWTR1, GEMIN6, YAP1, UQCRFS1, POLR1D, NDFIP1, POLD2, UBE2M, PGC, MID1IP1, NUP107, MRGBP, RPL39L, SPRY2, TRMT2A, LETM1, WDHD1, TAF15,
PSTPIP2, EFHD2, TRIP10, MKRN2, SAE1, GATC, ATP5MF, IARS2, ANP32A, APEH, ZNF146, AASS, VMP1, MRPS27, POLR2F, IDH3A, ERO1A, RFC5, GTF2E2, DHCR7, ARL4A, NOL9, RNASE7, DDX18, PITPNC1,
SLC20A1, EMC8, GTF3A, VCPKMT, NUP42, IGF2BP2, POLR2G, MEMO1, STMN1, SLCO1B3, CNN2, BATF3, RAN, EIPR1, RAB5IF, RBM28, PPCDC, GOLM1, MRPS34, PUF60, CFP, TMEM161A, LIF, NUP37, MAPK9,
ECD, CEBPZ, RHBDF2, INPP5F, SPDL1, ALG5, ACTR5, TCL1A, AGPS, CD33, SLC16A7, UBE2D1, RAB5C, NFX1, EXOSC9, ITPA, SLC25A2, LMNB1, ACTR3B, EXOSC4, LRRC40, TIMM10, MTCH2, EPRS1, NDUFB2,
CD247, SRPX, TMA16, DOLK, MRPS22, NDUFB3, UTP18, GSAP, PLAC8, TRAF3, YTHDF2, SOAT1, LDHD, PUS7L, SPTSSA, LTF, ASAP1, SERPINA2, COMMD8, SNRPA, BCCIP, COX10, TGFBI, STOML1, RHOA,
ZNF239, AFG2B, ADGRE1, BMAL2, NUP155, COL4A2, AVEN, NAA10, TRMT11, TMEM168, ATP5PO, DDA1, PTCD2, PSRC1, LOC124905557, SPANXA1, NUP54, RPP25, MRPL11, AP3M2, PRPF31, BID, HNRNPD, KRT81, FAH,
SSNA1, SRSF10, CCT5, BST2, MT2A, ASF1B, EVL, CHST15, PDCL3, RRN3, PPA1, ARMC8, PCDHB3, DUSP5, EIF3J, TCOF1, TTI2, AP2B1, ISOC2, PVR, LSM5, PSMD14, ADGRA3, TIMP4, HAPSTR1,
SNRPE, SNX10, B3GNT2, MYDGF, AASDHPPT, AGK, CHRDL1, PRR3, PRPS1L1, SAC3D1, TPK1, EHBP1, UBE2K, SNU13, PHLDA2, SNAPC1, CDKN3, MIOS, RBM14-RBM4, TBP, HLF, ADORA2B, OGFRL1, PRSS2, C1GALT1,
ECI1, RBM15B, POLE, FERMT1, TRAPPC3, RPL17-C18orf32, ADAMTS3, STARD8, ILF3, TIMM50, RIDA, THOP1, ZPR1, GATD3, AP1S1, HSD17B12, PSMD11, NDUFS7, FARS2, ACOT8, P2RX5, MED27, EIF6, SLC25A15, BIRC5,
CENPS-CORT, LY86, SLC43A3, SEPHS1, SKIC8, APEX1, TOR3A, GTF2H2C, MCTS1, MRPL23, PPA2, FHIT, DDX28, TCTA, CEBPG, CYP51A1, S100A2, YIF1A, DACT1, SUCLG2, NUTF2, TYW1, FZD7, RDH11, FAM174C
